# LJP008 A375 24H-GSK-J4-10

Organism: Homo sapiens
Source: Enrichr library LINCS L1000 Chem Pert
Set type: genes differentially expressed after treatment with a drug or compound
Resource: https://clue.io/

Up-regulated or higher (95):
ACBD3 AMIGO2 ANO1 ANXA10 ARHGEF2 ARMCX3 ASNS ATF3 BASP1 BEX3 BTG3 CARS1 CCND1 CD55 CDC42EP3 CDKN1A CEBPB CHAC1 CHI3L1 COBL CSRP1 CTH CTSK DDIT3 DDIT4
DEPTOR DNAJB9 DNAJC12 DUSP10 ECM1 EFNB2 ENTPD1 FABP5 FHL2 FN1 GADD45A GALNT3 GALNT7 GARS1 GAS6 GDF15 GFPT1 GSTP1 GUSBP3 HERPUD1 HMOX1 HP IFI27 IFI44L IGFBP3
IRS2 JCHAIN KLF5 KLHL21 LRIG1 ME2 MFAP5 MLPH MME MOCOS MOK MTHFD2 NIBAN1 NUPR1 PCK2 PEA15 PERP PHGDH PMAIP1 PPP1R3C PSAT1 PYCR1 QPCT RPS4Y1 RPS6KA2
RRAGD S100P SARS1 SFRP4 SLC1A4 SLC7A11 SPINK1 SPRY1 SQSTM1 STC2 TCN1 TESC TNFRSF10B TXNIP TXNRD1 UFM1 UPP1 WARS1 XBP1 YARS1

Down-regulated or lower (39):
- NR2F2 (nuclear receptor subfamily 2 group F member 2)
- YME1L1 (YME1 like 1 ATPase)
- SLC6A8 (solute carrier family 6 member 8)
- NREP (neuronal regeneration related protein)
- PTMA (prothymosin alpha)
- TOP2A (DNA topoisomerase II alpha)
- KIF20A (kinesin family member 20A)
- GRWD1 (glutamate rich WD repeat containing 1)
- SCAF11 (SR-related CTD associated factor 11)
- DNM1 (dynamin 1)
- SLC47A1 (solute carrier family 47 member 1)
- ALDOA (aldolase, fructose-bisphosphate A)
- GSTT1 (glutathione S-transferase theta 1)
- SLC26A2 (solute carrier family 26 member 2)
- BCAM (basal cell adhesion molecule (Lutheran blood group))
- GPC3 (glypican 3)
- AKR1C1 (aldo-keto reductase family 1 member C1)
- H4C3 (H4 clustered histone 3)
- CAPZB (capping actin protein of muscle Z-line subunit beta)
- SLC16A3 (solute carrier family 16 member 3)
- PDZK1 (PDZ domain containing 1)
- WWTR1 (WW domain containing transcription regulator 1)
- GRB14 (growth factor receptor bound protein 14)
- SERPINA3 (serpin family A member 3)
- FLRT3 (fibronectin leucine rich transmembrane protein 3)
- ANPEP (alanyl aminopeptidase, membrane)
- CRABP1 (cellular retinoic acid binding protein 1)
- RELN (reelin)
- CDC42 (cell division cycle 42)
- KCNJ16 (potassium inwardly rectifying channel subfamily J member 16)
- PLK1 (polo like kinase 1)
- TMT1A (thiol methyltransferase 1A)
- FHL1 (four and a half LIM domains 1)
- EIF5B (eukaryotic translation initiation factor 5B)
- NFIB (nuclear factor I B)
- MAF (MAF bZIP transcription factor)
- TXNDC9 (thioredoxin domain containing 9)
- CXCR4 (C-X-C motif chemokine receptor 4)
- HLA-DPB1 (major histocompatibility complex, class II, DP beta 1)
